BHLHA15 KO MOUSE GSE3644 CREEDSID GENE 785
Mus musculus, Enrichr library TF Perturbations Followed by Expression

Study: GSE3644
Set type: genes differentially expressed after knockdown, knockout, mutation or overexpression of the named gene
Resource: http://www.ncbi.nlm.nih.gov/geo/

Up-regulated or higher (416):
Aamp Acadvl Acat1 Actb Actg1 ADSS Ahcy Ahcyl1 Akr1a1 Aldh1a1 Anp32b Anpep Por Arhgdia Arhgdig Arid1a Arl1 Asb11 Atp5f1a Atp5f1b Atp5f1d Atp5mc3 Atp5mf Atp5pb Atp5pd
Atp5pf Atp6ap2 Atp6v0c Atp6v0e B2m Bex3 C1qbp Calr Canx Capns1 Cckar Ccni Ccnl2 Cct2 Cct6a Cd164 Cd24a Cd81 Cdc50b Cept1 Chchd2 Chchd2l2 Chmp4b Chp1 Chst2
Cish Cldn10 Cldn7 Cltc Clu Cnbp Copa Cope Cox4i1 Cox5a Cox6a1 Cox6b1 Cox6c Cox7a2 Cox7a2l Cox8a Cpt1a Creld2 Cs Ctnnb1 Cuzd1 Cyb5a Cyc1 Cystm1 Dad1
Dbt Dcn Ddost Dnajb11 Dstn Eci2 Edem1 Edem2 Eef1a1 Eef1b2 Eef1g Eef2 Ei24 Eif2b2 Eif3e Eif3f Eif3g Eif3h Eif3k Eif4a1 Eif4a2 Eif4b Eif4h Ero1a Esd
Etfa Etfb Fah Fau Fetub Fhl1 Fkbp5 Fkbp9 Flnb Fth1 Fus Galk1 Gamt Gapdh Gas5 Gatm Gc Gcg Gcsh Gde1 Gdi2 Ggh Ghitm Glud1 Glul
Gng5 Gnmt Gns Golga7 Gorasp2 Gsn Gstk1 Gstm1 Gstm2 Gstm5 Gsto1 Gtpbp2 Gucd1 H1f2 H3f3b Hadh Hadhb Hectd1 Herpud1 Hgfac Hibadh Hmgb1 Hmgcs2 Hnrnpa3 Hnrnpk
Hnrnpu Hp1bp3 Hpcal1 Hpgd Hsp90aa1 Hsp90ab1 Hsp90b1 Hspa5 Hspa8 Hspd1 Hspe1 Iapp Dap Ifi30 Ifrd1 Imp3 Ipo7 Itm2b Itprid2 Ivns1abp Jund Kif21a Klhl26 Lamp1 Laptm4a Larp1
Lbh Ldha Lgals1 Lpl Lrrc58 Lrrc59 Luc7l2 Magt1 Malat1 Man2a1 Manf Mat2a Matr3 Mbnl1 Mcfd2 Mdh1 Mdh2 Metap2 Mid1ip1 Mif Cblif Morf4l1 Morf4l2 Moxd1 Mrfap1 MT2A
Mtx1 Naca Nat8 Naxd Ndrg2 Ndufa1 Ndufa12 Ndufa13 Ndufa3 Ndufa6 Ndufa7 Ndufb11 Ndufc2 Ndufs2 Ndufs6 Ndufs8 Ndufv3 Nme2 Nono Nop10 Npm1 Nrtn Nt5dc3 Ntn1 Nucleolin
Oat Oaz1 Ocln Ogfod3 Pabpc1 Pabpc4 Pah Paics Paip2 Pcbd1 Pcbp2 Pdha1 Pdia3 Pebp1 Pfn1 Pigf Piga Pigq Plekhb1 Plin4 Plk2 Plpp3 Polr2k Ppia Ppib
Prdx1 Prpsap1 Psenen Psma3 Psme1 Ptdss1 Ptf1a Ptma Rab2a Rabac1 Rack1 Rad23b Rap1gap Rbbp7 Rela Retreg1 Rgs11 Rhbdf1 Rnase4 Rnd2 Rnh1 Rp9 Rpl10 Rpl10a Rpl11
Rpl12 Rpl13 Rpl13a Rpl14 Rpl15 Rpl18 Rpl19 Rpl21 Rpl22 Rpl22l1 Rpl23 Rpl23a Rpl24 Rpl26 Rpl27 Rpl27a Rpl28 Rpl3 Rpl34 Rpl35 Rpl35a Rpl36 Rpl36a Rpl36al Rpl37a Rpl38
Rpl39 Rpl4 Rpl5 Rpl6 Rpl7 Rpl7a Rpl8 Rpl9 Rplp0 Rplp1 Rplp2 Rpn2 Rps10 Rps11 Rps14 Rps15 Rps15a Rps17 Rps18 Rps2 Rps20 Rps21 Rps23 Rps25 Rps26
Rps27a Rps28 Rps29 Rps3 Rps4x Rps5 Rps7 Rps8 Rps9 Rpsa Sds Sdf2 Sdf2l1 Sdha Sdhd Sec23b Sec62 Sel1l Selenot Serinc3 Sesn1 Spp1 Sh3bgrl3 Slc25a3 Slc25a5
Slc35d1 Slc38a3 Slc3a2 Slc41a1 Slc7a8 Smarca1 Snhg5 Snx17 Snx3 Sptssa Srsf5 Srsf6 Ssr3 Stard10 Stt3b Stub1 Suclg1 Sun2 Swi5 Syvn1 Tagln2 Tceal8 Tceal9 Tcp1 Tecr
Tfg Timm13 Timm23 Tle5 Tle6 Tm9sf2 Tma7 Tmbim4 Tmbim6 Tmed2 Tmem131 Tmem230 Tmem50b Tmem97 Tmsb4x Tomm20 Tomm6 Trappc10 Trim28 Tsc22d1 Ttr Tuba1b Txnip Ubap2 Uba52
Uqcrb Uqcrc1 Uqcrh Use1 Vcp Vdac2 Vegfb Vps28 Vsig2 Vtn Wars1 Xbp1 Ywhae

Down-regulated or lower (115):
Aass Ak3 Aldh7a1 Apip Arfgap3 Armcx2 Asns Atp13a2 Atp2c2 Bckdk Bhlha15 Cabp2 Cpb1 Cel Cela1 Cela2a Cela3b Chac1 Clps Clptm1l Col7a1 Copz2 Cpa1 Cpa2 Crlf1
Cst3 Ctrb1 Ctrc Ctrl Ddr2 Dmbt1 Dusp26 Dynll1 Egf Eif4ebp1 Ell2 Fam174b Fndc3a Fxyd3 Fxyd6 Gal Gjb1 Gjb2 Gltp Gp2 Gstp1 Hid1 Ifitm3 Igkj1 Itih4
Jchain Jtb Klk1 Klk6 Lcmt1 Msrb1 Muc1 Neat1 Nomo1 Nucb2 Nupr1 Odc1 P4hb Paip2b Pck2 Ggt1 Phgdh Pla2g1b Pnlip Pnliprp1 Pnliprp2 Prom1 Prss1 Prss2 Prss3
PRSS3P1 Ptms Pycr1 Pycr2 Rab3d Reg3a Reg3g Rexo2 Rhoq Rnase1 Rps27l S100a16 Sbf2 Sdcbp Sec11c Sec61b Selenof Selenop Serp1 Serpina10 Serpini2 Slc38a5 Smim14 Smpdl3a Spcs1
Spcs3 Srm Srp68 Sugp1 Sycn Tead2 Tff2 Tmed6 Trabd Tram1 Tspan13 Uap1l1 Vamp8 Yars1 Zg16
